Organism: Homo sapiens
Source: DSigDB
Evidence: expression signature from Connectivity Map microarrays

Down in HL60 cells (1):
- CCL2 (C-C motif chemokine ligand 2)

Up in HL60 cells (28):
- ACSL1 (acyl-CoA synthetase long chain family member 1)
- ADORA3 (adenosine A3 receptor)
- AREG (amphiregulin)
- CCL20 (C-C motif chemokine ligand 20)
- CD163 (CD163 molecule)
- DUSP1 (dual specificity phosphatase 1)
- FKBP5 (FKBP prolyl isomerase 5)
- FLT3 (fms related receptor tyrosine kinase 3)
- GLUL (glutamate-ammonia ligase)
- IL13RA1 (interleukin 13 receptor subunit alpha 1)
- IL1R2 (interleukin 1 receptor type 2)
- IRAK3 (interleukin 1 receptor associated kinase 3)
- KLF9 (KLF transcription factor 9)
- MAFB (MAF bZIP transcription factor B)
- NFKBIA (NFKB inhibitor alpha)
- PER1 (period circadian regulator 1)
- PRKAR2B (protein kinase cAMP-dependent type II regulatory subunit beta)
- RHOH (ras homolog family member H)
- SAMSN1 (SAM domain, SH3 domain and nuclear localization signals 1)
- SDC2 (syndecan 2)
- SLA (Src like adaptor)
- SMARCA2 (SWI/SNF related BAF chromatin remodeling complex subunit ATPase 2)
- TMEM39A (transmembrane protein 39A)
- TMT1A (thiol methyltransferase 1A)
- TPST1 (tyrosylprotein sulfotransferase 1)
- TSC22D3 (TSC22 domain family member 3)
- UPP1 (uridine phosphorylase 1)
- ZBTB16 (zinc finger and BTB domain containing 16)

Down in PC3 cells (6):
- CYP1B1 (cytochrome P450 family 1 subfamily B member 1)
- ENC1 (ectodermal-neural cortex 1)
- FOXA2 (forkhead box A2)
- IL1B (interleukin 1 beta)
- LINC00273 (long independently transcribed non-coding RNA 273)
- PTHLH (parathyroid hormone like hormone)

Up in PC3 cells (18):
HMGA1, PDE9A, SCNN1A, PER1, ABLIM3, TNIK, DUSP1, BCL2L1, NNMT, TBC1D8, SNAI2, IRS2, AKAP12, PLAT, MT1X, APP, NAV2, PXN

Compound: flumetasone
